Set: vincristine_NCI-H2122
Species: Homo sapiens
Database: Harmonizome dataset Tahoe Therapeutics Tahoe 100M Perturbation Atlas
Description: vincristine perturbation in NCI-H2122 cell line (Tahoe Therapeutics)
Set type: drug perturbation
Association: gene-drug perturbation associations by differential expression of gene following drug perturbation
Measurement: gene expression by RNA-seq

Increased expression (100):
- HSP90B1 (heat shock protein 90 beta family member 1)
- AKAP12 (A-kinase anchoring protein 12)
- TXNRD1 (thioredoxin reductase 1)
- LMO7 (LIM domain 7)
- GAPDH (glyceraldehyde-3-phosphate dehydrogenase)
- HSPA5 (heat shock protein family A (Hsp70) member 5)
- ERO1A (endoplasmic reticulum oxidoreductase 1 alpha)
- BACE2 (beta-secretase 2)
- KYNU (kynureninase)
- DSCAM (DS cell adhesion molecule)
- PABPC1 (poly(A) binding protein cytoplasmic 1)
- HERC4 (HECT and RLD domain containing E3 ubiquitin protein ligase 4)
- JMJD1C (jumonji domain containing 1C)
- BIRC6 (baculoviral IAP repeat containing 6)
- LDHA (lactate dehydrogenase A)
- TNPO1 (transportin 1)
- MMAB (metabolism of cobalamin associated B)
- SLK (STE20 like kinase)
- TJP1 (tight junction protein 1)
- EIF3A (eukaryotic translation initiation factor 3 subunit A)
- MTUS1 (microtubule associated scaffold protein 1)
- JARID2 (jumonji and AT-rich interaction domain containing 2)
- DNAJC5 (DnaJ heat shock protein family (Hsp40) member C5)
- CRIM1 (cysteine rich transmembrane BMP regulator 1)
- EEF2 (eukaryotic translation elongation factor 2)
- ARID1B (AT-rich interaction domain 1B)
- RALA (RAS like proto-oncogene A)
- CTNNA1 (catenin alpha 1)
- MYO6 (myosin VI)
- HSP90AA1 (heat shock protein 90 alpha family class A member 1)
- BTBD9 (BTB domain containing 9)
- MYOF (myoferlin)
- DCBLD2 (discoidin, CUB and LCCL domain containing 2)
- UBE2H (ubiquitin conjugating enzyme E2 H)
- ABTB2 (ankyrin repeat and BTB domain containing 2)
- NCOA3 (nuclear receptor coactivator 3)
- RPS8 (ribosomal protein S8)
- KATNBL1 (katanin regulatory subunit B1 like 1)
- IGF1R (insulin like growth factor 1 receptor)
- DST (dystonin)
- DYRK1A (dual specificity tyrosine phosphorylation regulated kinase 1A)
- RPLP1 (ribosomal protein lateral stalk subunit P1)
- NIPBL (NIPBL cohesin loading factor)
- MYCBP2 (MYC binding protein 2)
- PTK2 (protein tyrosine kinase 2)
- HSP90AB1 (heat shock protein 90 alpha family class B member 1)
- AHNAK (AHNAK nucleoprotein)
- TOP1 (DNA topoisomerase I)
- SRSF11 (serine and arginine rich splicing factor 11)
- USP15 (ubiquitin specific peptidase 15)
- UBE2E2 (ubiquitin conjugating enzyme E2 E2)
- SNX9 (sorting nexin 9)
- TPT1 (tumor protein, translationally-controlled 1)
- FLNB (filamin B)
- RAB11FIP1 (RAB11 family interacting protein 1)
- HECTD1 (HECT domain E3 ubiquitin protein ligase 1)
- S100A6 (S100 calcium binding protein A6)
- SEPTIN9 (septin 9)
- VIM (vimentin)
- TBC1D8 (TBC1 domain family member 8)
- FLNA (filamin A)
- RPS24 (ribosomal protein S24)
- BRD4 (bromodomain containing 4)
- CAB39 (calcium binding protein 39)
- EIF1 (eukaryotic translation initiation factor 1)
- TEAD1 (TEA domain transcription factor 1)
- CXCL8 (C-X-C motif chemokine ligand 8)
- GPHN (gephyrin)
- OGA (O-GlcNAcase)
- DSPP (dentin sialophosphoprotein)
- MGAT5 (alpha-1,6-mannosylglycoprotein 6-beta-N-acetylglucosaminyltransferase)
- BNIP3L (BCL2 interacting protein 3 like)
- CANX (calnexin)
- RPS12 (ribosomal protein S12)
- HNRNPC (heterogeneous nuclear ribonucleoprotein C)
- PIAS1 (protein inhibitor of activated STAT 1)
- MT2A (metallothionein 2A)
- RPS19 (ribosomal protein S19)
- SEMA4B (semaphorin 4B)
- PLOD2 (procollagen-lysine,2-oxoglutarate 5-dioxygenase 2)
- ZMYM2 (zinc finger MYM-type containing 2)
- NPEPPS (aminopeptidase puromycin sensitive)
- RPL19 (ribosomal protein L19)
- SPTAN1 (spectrin alpha, non-erythrocytic 1)
- TRPM7 (transient receptor potential cation channel subfamily M member 7)
- RPS13 (ribosomal protein S13)
- EGFR (epidermal growth factor receptor)
- SERPINE1 (serpin family E member 1)
- GOLGA4 (golgin A4)
- TTC3 (tetratricopeptide repeat domain 3)
- MED13L (mediator complex subunit 13L)
- SOS1 (SOS Ras/Rac guanine nucleotide exchange factor 1)
- RPS4X (ribosomal protein S4 X-linked)
- PDIA6 (protein disulfide isomerase family A member 6)
- NABP1 (nucleic acid binding protein 1)
- RPS3 (ribosomal protein S3)
- EZR (ezrin)
- RBM33 (RNA binding motif protein 33)
- THSD4 (thrombospondin type 1 domain containing 4)
- RPLP0 (ribosomal protein lateral stalk subunit P0)

Decreased expression (100):
GRB10, CEMIP, ATP2C2, PDE4D, SAMD4A, LAMB3, NALF1, ASAP1, GBE1, MAML2, MXD1, ADGRB3, PLAUR, WSB1, COL6A3, MAML3, FAM13A, RORA, MMP1, LAMC2, PICALM, IGFBP3, ABI3BP, SLC5A3, ABCG1,
ARHGAP32, MAP4K4, PTPRM, NEDD4L, MYO1E, EHBP1, MAST4, ZNF638, PRKCA, P4HA1, RIGI, APBB2, SLC24A3, MEF2A, GLS2, ANKRD12, ATP13A3, PDLIM5, NAMPT, IFIT2, CALM1, TSC22D2, CEACAM5, CLINT1, ZBTB20,
ITGB1, ARHGAP26, SOX4, MAP4, RUNX1, UACA, SMAD3, BRIP1, RICTOR, IFIT3, BRWD1, TRIP12, SGIP1, PTPN12, SPAG9, BAIAP2L1, VTI1A, CDH13, LIMCH1, EFNA5, TRIO, ELL2, UBE2D3, CMIP, RAB1A,
PUM2, PSD3, FNDC3A, MYO10, MTHFD1L, SHB, B2M, ADAMTS6, SRPK2, VEGFA, SLC38A2, HLA-B, RTN4, ESYT2, ZNFX1, RSL1D1, RBMS3, DENND4A, SSH2, FGD4, VMP1, PMAIP1, TMSB10, RBM25, ERRFI1
